Set: CPC016 MCF7 24H-malonoben-10.0
Species: Homo sapiens
Database: Enrichr library LINCS L1000 Chem Pert
Set type: genes differentially expressed after treatment with a drug or compound
Resource: https://clue.io/

Up-regulated or higher (157):
ABCA5, ABCA6, ACTL8, ADCYAP1, ADH5, ADRA1A, ADSL, AK2, AKR1B1, AKR1C2, ALG12, AMACR, AP1S1, APEH, APOC1, APOE, ARHGAP12, ARHGAP33, ARHGAP35, ARID1A, ARID4A, ARID5B, ASRGL1, ATN1, ATP11A,
ATP2B1, ATP5PF, ATP8A1, ATRAID, B9D2, BAP1, BATF, BCLAF1, BEX4, BHLHE40, BIRC2, BTNL2, C2CD5, C5, CA4, CACNG4, CACNG5, CAPG, CAPN10, CAV1, CAV2, CBFA2T2, CBLL1, CCDC106, CCL18,
CCL25, CCR9, CD44, CDC5L, CDHR1, CEP72, CEP76, CFH, CFLAR, CFP, CLDN7, CLN5, CLPX, CLU, CNKSR1, COLGALT2, CPD, CRIM1, CTRB2, CTSB, CYLD, CYP2E1, CYSLTR2, DKFZP434A062, DLGAP4,
DNAH6, DNMT3L, DSG2, DTL, ELAVL1, EN1, ENDOU, ERLIN1, ETV2, FBXL12, FOXC2, FOXF1, FPR3, FZD3, GABRB3, GATD3, GCFC2, GHR, GLI2, GLRA3, GNL3L, GRID2, GTF2F1, GUF1, GYS1,
H2BC8, HDAC6, HNF4G, HSD17B11, HSPA1L, IDUA, IFNGR1, IL15, IPO9, IRS4, ISYNA1, ITGA2B, ITGB5, ITPR1, JPT2, KCNJ12, KLHL21, LILRB3, LOX, MAIP1, MIA2, MRPL15, NABP1, NAXD, NOX1,
NPR2, NUDT21, OGFRL1, PAX4, PLCE1, PMM2, POLE2, PPFIBP1, PPFIBP2, PPP2R5D, PRKAG2, PTK2B, PTPN22, PTPRO, RPA2, SLC27A3, SLC29A1, SMC1A, SPDL1, STK10, TAF4, TCP11L1, UBQLN2, UCP3, UTP14A,
VWA7, ZNF148, ZNF783, ZNF839, ZNHIT2, ZNHIT6, ZPBP

Down-regulated or lower (147):
GUCY1A2 ADGRE3 DENND1B CACNG2 CDKL5 ARAP3 GDF2 FCGRT C6orf62 GPX7 FXR2 ATP6V1D DBN1 IL1B ARMC8 CAPN3 FXYD3 CAPNS1 STAT5B ASB1 FBN2 H2AC6 CDC14A TGFBR2 ASGR2
DSP EIF4EBP1 KNG1 FOLH1 GGTLC2 AMH NALF2 DOT1L ATP9A BCL6 HADHB TIMM17B MACF1 ATP6V0A2 DUSP3 BASP1 ALOX12B GK LSR ANXA3 ATP7A BCAR3 ZC2HC1C PTPRC ADCY1
GFI1B EAF2 FLJ11292 CES3 CYP1A1 GNB3 CENPA CMPK1 ACOX1 HPCAL4 OXCT1 PPP1R13B CCDC40 COX5B KIFBP GARNL3 AGGF1 ATP8B4 H3-3B DYRK1B BNIP3 ANKLE2 CNOT4 CETP ACTA1
ANKHD1 ALAD H2BC5 GTF2A1 CHD3 GABRR2 APP LBR ERLIN1 PHGDH DDX27 MBTPS1 EED FERMT2 ARHGEF10 COL4A6 CPNE3 PIP4K2B JMJD6 ACTB CDC16 TFDP1 DLK2 COLEC11 HNRNPC
CNOT6 EFCAB14 ANAPC5 GABPA ADGRB3 BAD COPB2 BABAM2 TOR1A ACTR5 SATB1 CDHR5 AMD1 GML PAFAH1B3 NRSN2 AP4S1 DCAKD ARL1 ATP2A3 CD164 ASTN1 APAF1 CLSTN1 CYFIP2
CD47 ADAM3A NET1 CRYAB ADGRE5 CHST3 ANKRD12 EGFR ATP6V0A1 CREBBP CDH18 CMA1 MAPKAPK5 GMIP AOAH H2AC8 DAXX DEGS1 SACK1E CCDC33 CRIPT DSN1
